# LJP005 HEPG2 24H-NVP-BEZ235-0.37

Organism: Homo sapiens
Source: Enrichr library LINCS L1000 Chem Pert
Set type: genes differentially expressed after treatment with a drug or compound
Resource: https://clue.io/

Up-regulated or higher (110):
ABCC3 ABCG1 ADGRF5 ADH1B AEBP1 AGTR1 AKAP12 ALDH1A2 ANK3 AOX1 ATF3 ATF4 ATP2B2 ATP9A BHLHE41 CAMK2N1 CCN2 CD44 CD55 CDKN1C CEACAM6 CELF2 CHRDL1 CLEC2B COL14A1
COX7A1 CP CRISP3 CSGALNACT1 CTDSP2 CYP4B1 DCN DEPP1 DUSP6 EPAS1 ERBB3 F5 FGG FMO3 FOXO1 GABRP GCNT3 GULP1 H1-0 HSD17B11 IGFBP1 IGFBP3 INHBA INPP1 INSR
IRS2 ITGBL1 ITPR1 KRT23 LCN2 LEPR LGALS8 LIMCH1 LXN MAF MAFF MAGEA3 MAN1A1 MAP1B MECOM MET MFAP5 MGLL MVP NID2 NR4A2 NRP1 NT5E PALLD PAWR
PDHX PHYH PLCB1 PLCB4 PLPP2 PPP1R16B PROM1 PTGIS RGCC RPS11 RRAGD S100A9 SCGB1A1 SEMA3C SERINC3 SERPINB1 SLC1A1 SLC38A2 SPRY1 SQSTM1 SRPX SSBP2 TCF4 TGM2 TM4SF1
TM4SF4 TMC5 TSPAN8 TXNIP VNN1 VWF WDR45 WLS ZFPM2 ZNF423

Down-regulated or lower (131):
- ALDH7A1 (aldehyde dehydrogenase 7 family member A1)
- ANP32E (acidic nuclear phosphoprotein 32 family member E)
- ARL6IP1 (ARL6 interacting reticulophagy regulator 1)
- ASF1B (anti-silencing function 1B histone chaperone)
- ASPM (assembly factor for spindle microtubules)
- AURKA (aurora kinase A)
- BIRC5 (baculoviral IAP repeat containing 5)
- BUB1 (BUB1 mitotic checkpoint serine/threonine kinase)
- CADM1 (cell adhesion molecule 1)
- CCNA2 (cyclin A2)
- CCNB2 (cyclin B2)
- CCNF (cyclin F)
- CD24 (CD24 molecule)
- CDC20 (cell division cycle 20)
- CDC25A (cell division cycle 25A)
- CDC25B (cell division cycle 25B)
- CDC42 (cell division cycle 42)
- CDC6 (cell division cycle 6)
- CDCA3 (cell division cycle associated 3)
- CDCA4 (cell division cycle associated 4)
- CDCA8 (cell division cycle associated 8)
- CDH1 (cadherin 1)
- CDH2 (cadherin 2)
- CDKN3 (cyclin dependent kinase inhibitor 3)
- CENPA (centromere protein A)
- CENPF (centromere protein F)
- CENPU (centromere protein U)
- CEP55 (centrosomal protein 55)
- CETN2 (centrin 2)
- CHEK2 (checkpoint kinase 2)
- CIT (citron rho-interacting serine/threonine kinase)
- CKS1B (CDC28 protein kinase regulatory subunit 1B)
- CKS2 (CDC28 protein kinase regulatory subunit 2)
- COL1A1 (collagen type I alpha 1 chain)
- COL1A2 (collagen type I alpha 2 chain)
- COL3A1 (collagen type III alpha 1 chain)
- CSE1L (chromosome segregation 1 like)
- CXCL14 (C-X-C motif chemokine ligand 14)
- DDIT4 (DNA damage inducible transcript 4)
- DLGAP5 (DLG associated protein 5)
- DTL (denticleless E3 ubiquitin protein ligase adapter)
- DUT (deoxyuridine triphosphatase)
- ERI2 (ERI1 exoribonuclease family member 2)
- ESPL1 (extra spindle pole bodies like 1, separase)
- EZH2 (enhancer of zeste 2 polycomb repressive complex 2 subunit)
- FABP5 (fatty acid binding protein 5)
- FANCG (FA complementation group G)
- FANCI (FA complementation group I)
- FEN1 (flap structure-specific endonuclease 1)
- FOXM1 (forkhead box M1)
- GALNT3 (polypeptide N-acetylgalactosaminyltransferase 3)
- GGH (gamma-glutamyl hydrolase)
- GINS1 (GINS complex subunit 1)
- GINS2 (GINS complex subunit 2)
- GLO1 (glyoxalase I)
- GTSE1 (G2 and S-phase expressed 1)
- H2AX (H2A.X variant histone)
- H2AZ1 (H2A.Z variant histone 1)
- H2AZ2 (H2A.Z variant histone 2)
- HAT1 (histone acetyltransferase 1)
- HILPDA (hypoxia inducible lipid droplet associated)
- HMGB2 (high mobility group box 2)
- HMGB3 (high mobility group box 3)
- HMOX1 (heme oxygenase 1)
- IMPA2 (inositol monophosphatase 2)
- KCNJ15 (potassium inwardly rectifying channel subfamily J member 15)
- KIF11 (kinesin family member 11)
- KIF14 (kinesin family member 14)
- KIF15 (kinesin family member 15)
- KIF18B (kinesin family member 18B)
- KIF20A (kinesin family member 20A)
- KIF4A (kinesin family member 4A)
- KPNA2 (karyopherin subunit alpha 2)
- LIG1 (DNA ligase 1)
- LMNB1 (lamin B1)
- LSM6 (LSM6 homolog, U6 small nuclear RNA and mRNA degradation associated)
- MAD2L1 (mitotic arrest deficient 2 like 1)
- MCAM (melanoma cell adhesion molecule)
- MCM3 (minichromosome maintenance complex component 3)
- MCM4 (minichromosome maintenance complex component 4)
- MELK (maternal embryonic leucine zipper kinase)
- MKI67 (marker of proliferation Ki-67)
- MSMO1 (methylsterol monooxygenase 1)
- MYBL1 (MYB proto-oncogene like 1)
- MYCBP (MYC binding protein)
- NCAPG2 (non-SMC condensin II complex subunit G2)
- NEK2 (NIMA related kinase 2)
- NPY1R (neuropeptide Y receptor Y1)
- ODC1 (ornithine decarboxylase 1)
- OIP5 (Opa interacting protein 5)
- PBK (PDZ binding kinase)
- PCLAF (PCNA clamp associated factor)
- PDIA4 (protein disulfide isomerase family A member 4)
- PGAM1 (phosphoglycerate mutase 1)
- PLK1 (polo like kinase 1)
- POLE2 (DNA polymerase epsilon 2, accessory subunit)
- PRC1 (protein regulator of cytokinesis 1)
- PRDX2 (peroxiredoxin 2)
- PTTG1 (PTTG1 regulator of sister chromatid separation, securin)
- RACGAP1 (Rac GTPase activating protein 1)
- RFC3 (replication factor C subunit 3)
- RFC5 (replication factor C subunit 5)
- RGS1 (regulator of G protein signaling 1)
- RNASEH2A (ribonuclease H2 subunit A)
- RPA1 (replication protein A1)
- RPA3 (replication protein A3)
- RRM1 (ribonucleotide reductase catalytic subunit M1)
- RRM2 (ribonucleotide reductase regulatory subunit M2)
- S100A10 (S100 calcium binding protein A10)
- S100A2 (S100 calcium binding protein A2)
- SFN (stratifin)
- SHCBP1 (SHC binding and spindle associated 1)
- SKP2 (S-phase kinase associated protein 2)
- SLC2A4RG (SLC2A4 regulator)
- SMC4 (structural maintenance of chromosomes 4)
- SPC25 (SPC25 component of NDC80 kinetochore complex)
- STMN1 (stathmin 1)
- SUV39H1 (SUV39H1 histone lysine methyltransferase)
- TK1 (thymidine kinase 1)
- TMEM14A (transmembrane protein 14A)
- TMEM97 (transmembrane protein 97)
- TNC (tenascin C)
- TOP2A (DNA topoisomerase II alpha)
- TPX2 (TPX2 microtubule nucleation factor)
- TRIP13 (thyroid hormone receptor interactor 13)
- TYMS (thymidylate synthetase)
- UBE2C (ubiquitin conjugating enzyme E2 C)
- UNG (uracil DNA glycosylase)
- VRK1 (VRK serine/threonine kinase 1)
- YKT6 (YKT6 vesicular SNARE protein)
- ZWINT (ZW10 interacting kinetochore protein)
